# CRCGN008_HEPG2_24H:L10

Organism: Homo sapiens
Source: Harmonizome dataset Carcinogenome Chemical Perturbation Carcinogenicity Signatures
Set type: small molecule perturbation
Association: gene-small molecule perturbation associations by differential expression of gene following small molecule perturbation
Measurement: gene expression by L1000 assay

acetamide 5.2 um perturbation at 24 h in HEPG2 (Carcinogenome)

Increased expression (23):
- HLA-DMA (major histocompatibility complex, class II, DM alpha)
- INPP4B (inositol polyphosphate-4-phosphatase type II B)
- NUDT9 (nudix hydrolase 9)
- STK10 (serine/threonine kinase 10)
- TXNL4B (thioredoxin like 4B)
- GPER1 (G protein-coupled estrogen receptor 1)
- PPARG (peroxisome proliferator activated receptor gamma)
- EGF (epidermal growth factor)
- POLG2 (DNA polymerase gamma 2, accessory subunit)
- CCNF (cyclin F)
- GNA15 (G protein subunit alpha 15)
- PACSIN3 (protein kinase C and casein kinase substrate in neurons 3)
- CCNA1 (cyclin A1)
- YTHDF1 (YTH N6-methyladenosine RNA binding protein F1)
- RAB31 (RAB31, member RAS oncogene family)
- HOXC11 (homeobox C11)
- WDTC1 (WD and tetratricopeptide repeats 1)
- JADE2 (jade family PHD finger 2)
- EZH2 (enhancer of zeste 2 polycomb repressive complex 2 subunit)
- NKAPD1 (NKAP domain containing 1)
- FARP2 (FERM, ARH/RhoGEF and pleckstrin domain protein 2)
- BPHL (biphenyl hydrolase like)
- ABHD4 (abhydrolase domain containing 4, N-acyl phospholipase B)

Decreased expression (19):
OXA1L, PCNA, ADI1, MAPK13, ID2, APIP, PDHX, CCNB2, RRP12, CRK, LSM5, ATP6V1D, TARBP1, TXNDC9, NAT10, FIS1, RBM15B, GLOD4, MAFB
